Gene list: MTTP
Species: Homo sapiens
Database: Harmonizome dataset LINCS L1000 CMAP CRISPR Knockout Consensus Signatures
Description: microsomal triglyceride transfer protein. MTP encodes the large subunit of the heterodimeric microsomal triglyceride transfer protein. Protein disulfide isomerase (PDI) completes the heterodimeric microsomal triglyceride transfer protein, which has been shown to play a central role in lipoprotein assembly. Mutations in MTP can cause abetalipoproteinemia. [provided by RefSeq, Jul 2008] (NCBI Entrez Gene Database, 4547)
Link: https://ncbi.nlm.nih.gov/gene/4547
Set type: gene perturbation
Association: gene-gene associations by differential expression of gene A following perturbation of gene B
Measurement: gene expression by L1000 assay

Increased expression (249):
CHAC1, SPINK1, TFF3, SLC30A1, HAL, ADIRF, IFI27, NAT1, MBD1, PKP2, SCGB1D2, WDR7, CLU, CAV1, CFD, SLC39A6, GATA6, NEAT1, ADGRG2, MAN2A1, TSPAN8, CCNA1, GJA1, SLC7A11, H2BC5,
CALCA, MTUS1, MRPS30, DUSP5, CD93, H2AC6, PLAAT3, ITPRID2, TRIM22, SOX4, HMOX1, EIF1AY, PLA1A, F2RL1, CDKN1A, SST, CAV2, HSPB8, BIRC3, GULP1, NOTCH2NLA, WASHC4, CTH, H2BC12, ANO1,
NAV3, NUDT9, GAB2, SCGB2A2, PODXL, MAT2A, PDZK1, SLC38A2, IGF2BP3, COL5A2, EZR, BDNF, AREG, TNFRSF10B, RESF1, F13A1, LEPROTL1, MATN2, ATP6V1C1, CTTN, FEZ2, KRT23, DOCK9, GBP2, GPX2,
GRK5, SLC12A2, OGT, AHNAK, MCAM, RABGGTB, KDM5D, WSB1, ELF1, DCPH1, LAMTOR3, EGR3, TGIF1, NRCAM, CCNA2, BTG1, CYP26B1, TMPRSS4, RND3, NSG1, MOB4, CLIC4, CXCL8, MAGEA3, SPTBN1,
GSTM3, CHIC2, TTC39A, HSD17B2, GBA1LP, DUSP11, AKAP8, IFIT3, MVP, CD55, SERPINB2, TTN, FOXF1, RCHY1, CCL20, POLR3G, RAB11FIP1, CTSV, HSPA1A, COX6C, PCSK5, CASP7, TYRP1, DNAJA3, FGFR1,
TNS3, HSD11B1, SLC20A1, FOXO1, NR4A2, CPM, DCTN6, PLPP1, AADAC, LIF, DHRS2, SNAP23, CCL4, COL4A1, SULT1C2, DDX10, PRPS2, ASS1, RAPGEF2, KDSR, FAM13B, SECISBP2L, SLC16A1, VWF, TAGLN,
NECTIN3, KIAA0232, GTF2B, PTPRE, SCUBE2, CDH17, FADS3, ENTPD4, DSG1, DDX21, FHL2, WDFY3, SLC2A3, SLC19A2, PPFIA1, OLFM1, GLRX, PIKFYVE, TMEM87A, TIGAR, ID2, VAMP1, SARAF, CDH5, IGF1R,
ISG15, CSNK1A1, MEX3C, TXNL1, UGT2B4, RIDA, RBM6, SEMA6A, IGFBP4, PIR, CRYAB, TNNC1, MYOF, MRPL13, TMED5, IFI6, PSAT1, CA2, SERPINB9, ZNF586, CCND2, VPS4B, COQ10B, CHSY1, NARS1,
THY1, UBE2B, NUP58, PLEKHB2, RBM47, APOLD1, NFKBIA, DNAJB4, LANCL2, MAP1LC3B, SNAPC1, SLC26A3, NRBF2, TFPI, MFAP3L, PDGFD, ANKRD12, H2BC9, YAP1, TARS1, IL1R2, PMAIP1, MYRF, SCGB2A1, LGALS3,
PRSS3, RGS4, POPDC3, CCNG2, CD99, FAT4, TIPARP, MIR22HG, IRS2, ASAH1, PSMD4, KDM6A, S100P, COL14A1, ATP6V1A, TKTL1, ATG3, LMO2, BCL10, SELE, PPP1R16B, ABCC4, LRP4, PAPSS1

Decreased expression (249):
GNAS, SSBP2, LTF, CXCL12, IDH2, S100A8, CDH3, LCN2, CSTA, COG7, PRKCA, MAP7, H1-10, HTRA1, DLK1, SDC1, AQP3, HLA-DQA1, SPOCK1, MCOLN1, PRMT1, MYBL2, POLR2D, SNCA, SPARC,
KRT19, ATP6V0E2, MOXD1, ASPN, RFC5, AUTS2, SV2A, AEBP1, BIRC5, IFRD2, GPX3, SDC2, MLF1, PCSK1N, BEX4, PROM1, CYP27A1, CDKN2C, MSMB, RNF144A, FASN, FPGS, CD7, CLDN3, KRT15,
CCN5, IGLL1, NME4, CPE, PLK1, C5AR1, LSP1, SORBS2, IL2RG, SLC2A4RG, NDRG2, DIPK1A, PNMA8A, KYNU, PAFAH1B3, MMP9, FIS1, IKBKE, RGS10, THBS2, DUOX2, DENND2B, ARMCX1, FAM171A1, XYLT1,
POLR2I, KAZN, GYPC, RIPK4, RTN1, NT5DC2, RRS1, LYZ, KCNS3, ZDHHC11, ISOC2, EPCAM, ANGPT1, PDE8B, ZIC1, LRRC15, A2M, GRIA2, LTA4H, LCP1, AP2M1, SLC44A4, CETN2, QPCT, LITAF,
G6PD, CASP10, PON3, SEPTIN9, KIF1C, NAPA, WWOX, RUVBL2, LZTS3, FCN1, ATP10A, LMO3, INSM1, PEG10, ETFB, CPVL, NIBAN1, ENO2, PGGHG, FHL1, EPAS1, HACD1, S100A9, SPON1, TWF2,
HDHD3, BLNK, TPSAB1, CRISP3, MMP7, ST14, ADCY1, KRT16, AMD1, KLF9, KRT7, HMGA1, CEP15, FOXG1, IGSF1, BMP7, PCP4, AFP, VCAN, KCNN4, LSM7, DLST, MUC4, LSS, C3,
ELOVL2, AHSP, TADA3, SIDT1, MYOC, GRB7, SYT17, CLDN4, SLC25A14, PDZK1IP1, RAB5C, GPNMB, PIN1, COL9A3, SPHK1, PCSK1, SOBP, PRSS8, COL9A2, SELL, PIH1D1, MAL, GARS1, ARRB2, PPM1G,
BGN, AKR1A1, HBD, TAGLN2, RETREG1, AURKB, METRN, TRPS1, CALR, CD27, HMBS, KDELR1, CAPNS1, SIVA1, LOC283683, COLEC12, SPRED2, KRT5, SERPINF1, NPTX2, IGSF3, PRUNE2, KLHDC3, PTMS, TNFRSF17,
LILRA4, ITGAE, BPI, SFRP1, PXDC1, TRMT2B, CD74, SNRPB, INAVA, DYNLL1, TMEM158, ANP32B, DHRS3, BCL11A, GPC1, PMP22, NELL2, ALDOA, GABRP, NR1D2, ADM, F3, CD300A, TMEM214, CD44,
FUZ, KAT8, LGALS13, PDGFRA, CD4, CXCL14, TLN1, DUSP9, GNG7, SCD, PITPNC1, C1QTNF3, TESC, YKT6, KRT17, PRPS1, SPRR1B, JPT2, RNF167, MANSC1, TICAM1, LMNB2, CAMP, SLC27A5
